Gene set: BRD-A90451247_KU-60019_HCC515_24_h_1.11_um
Species: Homo sapiens
Database: Harmonizome dataset LINCS L1000 CMAP Signatures of Differentially Expressed Genes for Small Molecules
Set type: small molecule perturbation
Association: gene-small molecule associations by differential expression of gene following small molecule perturbation
Measurement: gene expression by L1000 assay

Increased expression (36):
- 1060P11.3
- ADO (2-aminoethanethiol dioxygenase)
- ALCAM (activated leukocyte cell adhesion molecule)
- ALDH5A1 (aldehyde dehydrogenase 5 family member A1)
- AQP3 (aquaporin 3 (Gill blood group))
- AZGP1 (alpha-2-glycoprotein 1, zinc-binding)
- CTSL (cathepsin L)
- CXCL8 (C-X-C motif chemokine ligand 8)
- DDX3Y (DEAD-box helicase 3 Y-linked)
- EIF1AY (eukaryotic translation initiation factor 1A Y-linked)
- EPHX1 (epoxide hydrolase 1)
- EZR (ezrin)
- GDF15 (growth differentiation factor 15)
- HBB (hemoglobin subunit beta)
- HOMER3 (homer scaffold protein 3)
- KDM5D (lysine demethylase 5D)
- LAMP2 (lysosome associated membrane protein 2)
- LGALS1 (galectin 1)
- LIMCH1 (LIM and calponin homology domains 1)
- LSM5 (LSM5 homolog, U6 small nuclear RNA and mRNA degradation associated)
- MBNL2 (muscleblind like splicing regulator 2)
- MYO6 (myosin VI)
- PLIN2 (perilipin 2)
- RGCC (regulator of cell cycle)
- RPS4Y1 (ribosomal protein S4 Y-linked 1)
- SCD (stearoyl-CoA desaturase)
- SEL1L3 (SEL1L family member 3)
- SLC39A8 (solute carrier family 39 member 8)
- SQSTM1 (sequestosome 1)
- SRGN (serglycin)
- STX3 (syntaxin 3)
- TPD52 (tumor protein D52)
- TTC39A (tetratricopeptide repeat domain 39A)
- TUBA1A (tubulin alpha 1a)
- UGDH (UDP-glucose 6-dehydrogenase)
- VAT1 (vesicle amine transport 1)

Decreased expression (27):
ADH1B CDC42EP3 DMD RPS11 CHGB MAGEA12 GDI2 XIST AKT3 MAGEA3 ITM2A GBP1 UAP1 HLA-DQA1 KRT14 IGF1 SMC1A SERPINA1 DIPK1A GZMB FHL1 SFRP1 LTF MAN1C1 MAGEA6
IGHM KRT17
